Gene list: MAGI3
Species: Homo sapiens
Database: Harmonizome dataset LINCS L1000 CMAP CRISPR Knockout Consensus Signatures
Description: membrane associated guanylate kinase, WW and PDZ domain containing 3.  (NCBI Entrez Gene Database, 260425)
Link: https://ncbi.nlm.nih.gov/gene/260425
Set type: gene perturbation
Association: gene-gene associations by differential expression of gene A following perturbation of gene B
Measurement: gene expression by L1000 assay

Increased expression (250):
GNAS, HSPA1A, ANXA3, MGLL, TFPI2, TGFBI, TCTA, ADIRF, QPCT, CDH1, AREG, CDKN1A, TM4SF1, G0S2, LGALS3BP, PCNA, L1CAM, MET, EPCAM, VDAC1, HSPB8, MAP4K4, EGFL6, SOX9, AMIGO2,
RIN2, TMSB15A, PLCB4, STC2, LAMB1, GPX3, ADAMTS1, AGR2, IFIT1, GABARAPL1, BASP1, ARNT2, FXYD2, UCHL1, LDOC1, LIMCH1, COL9A3, EGR1, GREM1, FN1, C5AR1, H2BC5, DKK1, CTSL, CHAC1,
TENT5A, NID2, TGM2, MECOM, BIRC3, COCH, PRAME, ATF3, LITAF, CRIP1, TFF1, PLXND1, GSN, KRT18, DDIT3, TACSTD2, PFKFB3, EPB41L3, SEMA3C, CTSA, TOB1, ALDH7A1, BICC1, MAF, FOSB,
KCNK3, CYFIP2, MBNL2, TBX3, TSPAN8, PPFIBP2, FKBP4, AKR1C2, DSP, PLAAT3, S100A4, SMAD7, SGK1, RAB9A, FIS1, KRT7, WFDC1, GPRC5A, ITIH5, ATP9A, ROBO1, DDX42, CD40, OXA1L, PLPP1,
KRT17, AKR1C3, GRIA2, PKD1P1, ABCG1, CPE, S100P, KLHL24, DEGS1, CCNG2, LAMA5, COL6A2, COBLL1, MAP1LC3B, GABRE, SEMA6A, SERPINA1, POLR2D, PICALM, AGTR1, MAP7, PSCA, STX4, APOLD1, H2BC12,
DMTF1, MSMB, PDE1A, PDLIM1, SIK1, CHMP4A, DNAJC15, DNAJB6, GADD45B, H1-2, XIC, GUCY1A1, TUFT1, HTATIP2, STK10, BTG1, TIMP1, ST18, IRS2, DAAM2, PFKP, BTBD3, SC5D, SLC16A4, INSM1,
PAPSS2, ZNF165, SLC2A3, LEF1, WDR45, GRB7, TSC22D1, VCAM1, EDNRA, SOWAHC, IL7R, RBPMS, SAT1, STK39, N4BP1, PIP, TNIP1, CEACAM8, COL15A1, MFSD1, ID1, GADD45A, ATP6AP1, SLC16A6, PBLD,
ASS1, SGCE, ASNS, SIDT2, SEC62, PCOLCE2, KYNU, ATP5F1E, CFB, PTEN, ACSL1, IGFBP6, SLC25A13, TNFRSF21, IFI27, ABCC4, CYP4B1, AKR1C1, PLBD1, YPEL5, CPB1, PERP, SORBS1, INHBA, HMOX1,
TMEM243, RTN1, NPIPA1, LGALS3, MYOF, IFI6, NBEA, DDRGK1, NR4A1, FAM50A, ARL4A, TES, RASA4, CD36, CHGB, GNG11, ALOX5, MTCL1, STC1, AVPI1, PLEKHA5, AMOTL2, ATOX1, UTP3, HBP1,
PSMA7, CDIPT, ADIPOQ, RSAD2, DNAJA3, PANK2, INA, GPRC5C, H2AC6, COL7A1, UFD1, UTP14A, BCAS1, ATP8A1, NHS, MIR22HG, PPP2R5A, FA2H, THSD7A, VCL, BRD8, BCL2L2, ZDHHC7, ATP6V1G1, NR4A2

Decreased expression (250):
CDC20, POLE2, FABP7, MT1E, CCNA2, MBOAT7, TXNDC9, DLGAP5, ESR1, HOPX, MT1HL1, MYB, PLK1, SLC47A1, PLPBP, MT1H, SATB2, PNMA2, SUB1, GCLM, LMNB2, AGPAT5, KDM5D, GUCY2C, EIF1AY,
DCXR, CSRP3, ADAM28, ACSL5, GALNT10, BIRC5, MEF2C, TNFRSF17, DIRAS3, FAM3C, MMP12, ANP32E, CHI3L1, ASF1B, EAF2, MT1X, PTPRZ1, PLN, POSTN, ACADM, MT1G, PRR7, BPIFA1, ITGB3BP, SERPINB3,
DPYD, MYBPC1, KRT6A, DOK5, GAS1, SLN, MCUB, PADI2, CCR2, MEX3D, CMAHP, CASP1, AMPD1, MYBL2, NCAPG2, DLST, OIP5, GRWD1, HPRT1, CLCA1, PDP1, TMEM14A, ADORA2B, RNF138, ANXA6,
PSRC1, MRPL35, TEX30, LGALS13, LY6D, LRRC40, MUC4, EMX2, MELK, POPDC3, PDSS1, IMPA2, FGFBP1, TPM4, CCL20, BTBD1, RFC3, VRK1, LIG1, ASCL1, ARID4A, RAB25, AK4, LY96, DHCR24,
ADGRE1, RNASE2, SEL1L3, BST2, SULT1B1, TAF15, CASP10, ENO2, SIVA1, IPO5, COL2A1, HMGB3, PPP3CB, S100A8, TFDP1, BARD1, UBE2S, GNAO1, XPO7, SERPINB4, DENND2B, HSD11B1, SNX7, MYBPC2, SNTB1,
HMBS, ABCD3, CEP55, SLC15A2, MYL1, POLD1, H1-0, ALPK3, COX6A2, LMNB1, TRAF4, MB, HOXD11, FMO5, GAPDH, NDRG2, IER3IP1, NAT1, CDCA4, AURKB, PSIP1, SLC16A1, FCGBP, BUB1, KIFC1,
ACYP1, MIS18A, LTBP1, NSMF, ATP1A1, DPEP1, ALG6, ABCA6, DAPK1, LORICRIN, DTYMK, SIPA1L1, GBP2, MRPL17, NRGN, EXTL2, ANKRD46, NUP133, VSIG4, ATG5, COPS7A, LAPTM5, SDC1, ASH2L, KIF14,
TFF3, SPRR1B, MKI67, WDR12, GTSE1, HS2ST1, NCAPH, PSMC3, MRPL12, LST1, COMMD8, AP1S2, CAPRIN1, CRYBG1, BAG2, NUCKS1, KRT2, LSM2, GPSM2, TMEM168, YWHAE, ATP8B4, SINHCAF, ABHD6, PTPN7,
NUP37, DHX8, UGT2B17, GOLPH3L, LCP1, GALNT1, IKBKE, TNNC2, GNAQ, SV2A, H2AX, ERF, ICAM2, TIPRL, CORO1A, MRPL19, CD2, TLK1, FPGS, FLOT2, LSM1, ELP4, HNRNPA0, CBR3, RIMBP2,
PIPOX, SEH1L, UBR7, CSTF3, AKR7A3, CDKN3, CNR1, GMDS, MDFIC, ADI1, WDHD1, NUDT2, IQGAP2, ME2, DGKZ, DDX11, CELF2, AQP4, SNCA, PLSCR4, PXMP2, NIP7, IFITM3, PBK, GIMAP5
